Organism: Homo sapiens
Source: Enrichr library LINCS L1000 Chem Pert
Set type: genes differentially expressed after treatment with a drug or compound
Resource: https://clue.io/

Up-regulated or higher (56):
NRF1 EI24 CA12 NCR3 OSM CALU CALCRL ZNF84 BLMH ANKRA2 CFH ZP2 MT1G IGFBP1 CCND2 MTMR7 C5 CPA2 CDS2 ARHGAP28 JUN CCND3 DBH DDB2 ART3
NOX4 BMP3 COPZ2 NCK2 MEIS3P1 NXT1 ALOX5AP HNRNPA3 FAM174C GYG2 CSF2RA CEP72 DPT RETREG2 KCNA5 BZW1 LSM14A IFT81 AOX1 COX7C MAP2K2 FAM182B GET3 AVEN P4HTM
TCF12 ERBB3 IL22RA1 NBR1 PSMG1 ACO2

Down-regulated or lower (67):
- ATP2C1 (ATPase secretory pathway Ca2+ transporting 1)
- ACTR2 (actin related protein 2)
- FOXI1 (forkhead box I1)
- CHRNG (cholinergic receptor nicotinic gamma subunit)
- MDN1 (midasin AAA ATPase 1)
- AIMP2 (aminoacyl tRNA synthetase complex interacting multifunctional protein 2)
- AOX1 (aldehyde oxidase 1)
- C12orf43 (chromosome 12 open reading frame 43)
- PLD1 (phospholipase D1)
- CTNS (cystinosin, lysosomal cystine transporter)
- ADD3 (adducin 3)
- BAHCC1 (BAH domain and coiled-coil containing 1)
- AGK (acylglycerol kinase)
- AKIRIN2-AS1
- DMAC2L (distal membrane arm assembly component 2 like)
- PIP4K2A (phosphatidylinositol-5-phosphate 4-kinase type 2 alpha)
- PRR15L (proline rich 15 like)
- ARHGAP33 (Rho GTPase activating protein 33)
- C2CD2 (C2 calcium dependent domain containing 2)
- DENR (density regulated re-initiation and release factor)
- EPHB1 (EPH receptor B1)
- RACK1 (receptor for activated C kinase 1)
- ALDH6A1 (aldehyde dehydrogenase 6 family member A1)
- BPHL (biphenyl hydrolase like)
- TMEM258 (transmembrane protein 258)
- CCL5 (C-C motif chemokine ligand 5)
- IRF5 (interferon regulatory factor 5)
- AASDHPPT (aminoadipate-semialdehyde dehydrogenase-phosphopantetheinyl transferase)
- CAPZB (capping actin protein of muscle Z-line subunit beta)
- NUS1P3 (NUS1 pseudogene 3)
- TOP2A (DNA topoisomerase II alpha)
- RECK (reversion inducing cysteine rich protein with kazal motifs)
- AMIGO2 (adhesion molecule with Ig like domain 2)
- GAPDH (glyceraldehyde-3-phosphate dehydrogenase)
- TSPAN6 (tetraspanin 6)
- PRB1 (proline rich protein BstNI subfamily 1)
- PROS1 (protein S)
- AKR1A1 (aldo-keto reductase family 1 member A1)
- PRUNE1 (prune exopolyphosphatase 1)
- KNG1 (kininogen 1)
- ACSL5 (acyl-CoA synthetase long chain family member 5)
- VPS26C (VPS26 endosomal protein sorting factor C)
- HFE (homeostatic iron regulator)
- ANXA11 (annexin A11)
- AGPAT1 (1-acylglycerol-3-phosphate O-acyltransferase 1)
- ALMS1 (ALMS1 centrosome and basal body associated protein)
- C6orf62 (chromosome 6 open reading frame 62)
- CASP3 (caspase 3)
- TCERG1 (transcription elongation regulator 1)
- PLEKHH3 (pleckstrin homology, MyTH4 and FERM domain containing H3)
- RPA3 (replication protein A3)
- BMAL1 (basic helix-loop-helix ARNT like 1)
- TMCO1 (transmembrane and coiled-coil domains 1)
- KCNK15 (potassium two pore domain channel subfamily K member 15)
- EHMT1 (euchromatic histone lysine methyltransferase 1)
- ARHGAP25 (Rho GTPase activating protein 25)
- EYA2 (EYA transcriptional coactivator and phosphatase 2)
- XBP1 (X-box binding protein 1)
- ADM (adrenomedullin)
- GATA1 (GATA binding protein 1)
- ARL3 (ARF like GTPase 3)
- MTCL1 (microtubule crosslinking factor 1)
- FUBP1 (far upstream element binding protein 1)
- JAG1 (jagged canonical Notch ligand 1)
- CCDC15 (coiled-coil domain containing 15)
- NRAS (NRAS proto-oncogene, GTPase)
- DIDO1 (death inducer-obliterator 1)

Gene set: CPC014 A549 6H-BRD-K50387473-10.0
